AC-41-IB85_10uM
Homo sapiens, Harmonizome dataset NIBR DRUG-seq U2OS MoA Box Gene Expression Profiles

Dose=10uM, 25-Hydroxycholesterol, Apoptosis Inducers;IL-8 Modulators;TNF-alpha Release Inhibitors;Cholesterol Biosynthesis Inhibitors;3-hydroxy-3-methylglutaryl-CoA reductase Inhibitors targeting HMGCR, RORC, RORA (Novartis, 65094)

Link: https://pubchem.ncbi.nlm.nih.gov/compound/65094
Set type: drug perturbation
Association: gene-drug perturbation associations by differential expression of gene following drug perturbation
Measurement: gene expression by RNA-seq

Increased expression (33):
RPS9, TIMP1, HDAC5, ITGB5, ATP6V0B, KISS1, RPS5, COX7C, VPS28, MYDGF, TRIP6, RPL18A, CTSB, DDX41, APOBEC3B, RHOC, PLXNB2, RPL18, CDC20, MYL2, RPL28, PRAF2, RPS11, RPL15, DCTN2,
GPAA1, PTP4A3, RANGAP1, LINC02762, HGS, TGM2, LAS1L, RPLP2

Decreased expression (57):
FDFT1, SCD, DHCR7, TMSB4X, MVK, FADS2, MPC2, TPM1, MRPS18C, LMBR1, YBX3, YBX1, CALM1, IDI1, ERG28, S100A10, KRT75, MSMO1, AP1M2, UBXN2A, DHCR24, MICA, MAP1B, SH3D19, RIMS3,
PANK4, PPP4R2, RND3, HMGCS1, ANXA2, DUSP9, COX20, SREBF2, TXNL4A, EIF3A, GLS2, SART3, PHLDA2, INTS7, DYNC1I2, PCLAF, C17orf58, PDP2, JADE3, FBXW11, DBI, AGAP4, SLC25A15, IGFBPL1, KLF11,
SMYD2, SLC66A3, KIAA1143, PLEKHG4, AKIRIN1, SYT17, SRP19
